Organism: Homo sapiens
Source: Harmonizome dataset LINCS L1000 CMAP Chemical Perturbation Consensus Signatures
Set type: small molecule perturbation
Association: gene-small molecule associations by differential expression of gene following small molecule perturbation
Measurement: gene expression by L1000 assay

Increased expression (6):
PRKAG2, PPFIBP2, CD180, SART3, CDHR2, CTNND1

Decreased expression (3):
- TATDN2 (TatD DNase domain containing 2)
- IMPA2 (inositol monophosphatase 2)
- ATP1B4 (ATPase Na+/K+ transporting family member beta 4)

Gene set: prenylamine
